CB-52-IL46_0.01uM
Homo sapiens, Harmonizome dataset NIBR DRUG-seq U2OS MoA Box Gene Expression Profiles

Dose=0.01uM, 6-(4-Chloro-benzenesulfonylamino)-5-pyridin-3-yl-hexanoic acid; hydrochloride;0.5hydrate (Novartis, 10091337)

Link: https://pubchem.ncbi.nlm.nih.gov/compound/10091337
Set type: drug perturbation
Association: gene-drug perturbation associations by differential expression of gene following drug perturbation
Measurement: gene expression by RNA-seq

Increased expression (2):
- BUD31 (BUD31 spliceosome associated protein)
- RPLP1 (ribosomal protein lateral stalk subunit P1)
